Organism: Homo sapiens
Source: Enrichr library RummaGEO DrugPerturbations 2025
Set type: genes differentially expressed after treatment with a drug or compound
Resource: https://rummageo.com/

Up-regulated or higher (1332):
AAGAB, AARS1, ABCA5, ABCG2, ABHD4, ABHD8, ABTB3, ACHE, ACO1, ACOX3, ACTN3, ACTN4, ACTR3B, ACVR2B, ADAMTS1, ADARB1, ADCYAP1, ADD3, ADGRA2, ADGRE5, ADGRG1, ADGRG6, ADM, ADRA1B, ADRB1,
AFF4, AGBL5, AGPAT4, AGPAT5, AGPS, AGTPBP1, AHCYL1, AHCYL2, AHNAK2, AIFM3, AJUBA, AK3, AKAP12, AKAP13, AKAP8L, AKIRIN1, AKNA, ALDH2, ALDOC, ALG9, ALKBH5, ALS2, ALX4, AMIGO2, AMOTL1,
AMOTL2, ANGPT2, ANGPTL2, ANKRD10, ANKRD18A, ANKRD33B, ANKRD46, ANKRD6, ANKRD63, ANXA1, ANXA11, ANXA4, ANXA5, AP1M2, AP3B2, APAF1, APBA3, APOC1, AQR, ARFGEF1, ARG2, ARHGAP18, ARHGAP19, ARHGAP24, ARHGAP27,
ARHGAP29, ARHGAP4, ARHGAP8, ARHGAP9, ARHGEF17, ARHGEF3, ARHGEF40, ARHGEF7, ARID3A, ARID3B, ARID5B, ARK2N, ARL4C, ARL4D, ARMC9, ART5, ASAP3, ASNS, ASPHD1, ASS1, ATCAY, ATF3, ATP10A, ATP13A2, ATP2A1,
ATP6V1A, ATP6V1D, ATP6V1E1, ATP6V1G1, ATP8A1, AVEN, AVPR2, AZIN2, B9D1, BAHD1, BAIAP2L1, BAMBI, BAZ2A, BBS4, BCAN, BCAR1, BCL2, BCL2L1, BDH2, BEND6, BEX2, BEX4, BICDL1, BIVM-ERCC5, BLMH,
BLTP1, BLVRA, BMF, BMP4, BMP7, BNIP3L, BRAF, BRD3OS, BRIP1, BRWD3, BSDC1, BTBD16, BTBD19, BTBD3, BTG3, C12orf75, C1orf74, C1QTNF6, C2CD2, C2CD3, C2orf80, C3orf18, C5, CA12, CA14,
CA2, CA4, CAB39L, CABCOCO1, CABLES1, CACNA1G, CACNA1H, CACNA2D1, CACNG7, CACNG8, CADM4, CALCOCO1, CALCOCO2, CALY, CAMK1G, CAMK2D, CAND2, CARD10, CARS1, CASKIN2, CASP8, CAVIN2, CBR3, CCDC28B, CCDC33,
CCDC71L, CCDC74B, CCDC81, CCDC88B, CCDC92B, CCNB1IP1, CCND2, CCR5, CCRL2, CCS, CCSER1, CCSER2, CCT8, CD109, CD68, CD9, CDC42BPG, CDC42EP1, CDC42EP4, CDC42EP5, CDCA7L, CDH4, CDK19, CDK5RAP3, CDV3,
CEBPG, CECR2, CEMIP2, CENATAC, CEP78, CFAP263, CFAP36, CFH, CGN, CGNL1, CHAC1, CHD4, CHD6, CHKA, CHMP1B, CHST3, CIART, CIBAR1, CIRBP, CITED2, CITED4, CKMT1B, CLASP1, CLCNKA, CLDN11,
CLEC11A, CLEC16A, CLIC4, CLIP2, CLN8, CLSTN1, CLSTN2, CLTCL1, CNKSR3, CNN1, CNN2, CNNM2, CNOT12, COL11A2, COL18A1, COL3A1, COL4A6, COL9A1, COMMD3-BMI1, CORIN, COTL1, COX6B2, CPE, CPEB1, CPED1,
CPNE8, CPPED1, CPXM1, CRACR2B, CREB3L1, CREG1, CRIM1, CRNN, CRY1, CSDC2, CSF1, CSPG4, CSRP1, CSRP2, CTDSPL, CTNNBIP1, CTNNBL1, CTPS1, CTSF, CTTNBP2NL, CXADR, CXXC5, CYP4F12, CYRIB, CYS1,
DAB2IP, DBNDD1, DCAF12, DCAF4, DCSTAMP, DDHD1, DDIT4, DDR2, DDX47, DEF6, DEGS1, DENND3, DEPDC1B, DGAT2, DGKA, DGKD, DGKE, DHTKD1, DHX36, DHX40, DICER1, DIXDC1, DLG1, DLGAP1, DLGAP2,
DLX1, DLX3, DLX4, DLX5, DMD, DMKN, DNAAF11, DNAJB2, DNAJC1, DNAL1, DNM1, DNMBP, DNMT3B, DNPEP, DOK4, DPCD, DPEP1, DPH3, DRC4, DSE, DSPP, DST, DTD1, DUSP3, DUSP5,
DUSP6, DYM, DYNC2H1, DYRK3, DZIP1, DZIP3, E2F5, EBF4, EBI3, ECHDC3, ECM1, ECSCR, EDEM2, EDRF1, EFNB3, EFR3A, EGFL7, EGFR, EHD4, EIF1AY, EIF2S2, EIF3C, EIF3F, EIF4EBP2, EIF5,
ELAPOR2, ELF4, ELOVL7, EML1, ENC1, ENO3, EPCAM, EPHX4, EPS15, EPS8L2, ERBB3, ERC2, ERI1, ETS1, EVA1A, EVC2, EVL, EXOC2, EXOC3L4, EXT1, EXTL1, F2R, F2RL1, FABP6, FAM107B,
FAM110B, FAM135A, FAM169A, FAM171A1, FAM171B, FAM227A, FAM229A, FAM234B, FAM53C, FBLIM1, FBLN5, FBN1, FBN2, FBXL2, FBXO28, FBXO46, FDPS, FERMT2, FGD1, FGD6, FGF11, FGF20, FGF5, FGFBP3, FGFR2,
FHAD1, FHIP1A, FHOD1, FIGN, FIGNL2, FLRT2, FMNL3, FMO1, FNBP1L, FNDC3A, FNDC5, FOXC2, FOXL1, FOXO3, FOXO4, FRMD4A, FSTL1, FTH1, FUCA2, FYTTD1, FZD2, FZD5, FZD9, GAB2, GABARAPL1,
GABRA5, GABRB3, GADD45A, GALM, GALNT1, GALNT15, GALT, GAREM2, GARRE1, GARS1, GAS7, GASK1B, GATA2, GATAD1, GATM, GBX2, GCC2, GCHFR, GDF11, GIPR, GJA1, GJA3, GJD2, GJD3, GLCCI1,
GLIS1, GLIS3, GLUL, GLYATL3, GMNN, GNA13, GNB4, GNG11, GNG12, GNL1, GNPNAT1, GOLGA4, GPA33, GPAT3, GPC3, GPC4, GPCPD1, GPM6B, GPNMB, GPR161, GPR162, GPRC5A, GPX4, GRB14, GREB1,
GREB1L, GRHL3, GRIN2B, GRIN3B, GRK3, GRM4, GRTP1, GSDME, GSTCD, GSTM2, GSTM4, GSTM5, GSTO2, GSX2, GTF2E1, GTF2IRD1, GUCY1A2, GUCY1B1, GUF1, GULP1, HACD1, HACE1, HBEGF, HCK, HDAC1,
HDAC7, HDDC2, HDIP1, HEBP1, HELZ, HERC5, HEXB, HIBADH, HIC2, HID1, HIP1, HIVEP2, HLA-A, HMCN1, HMGA1, HMGA2, HMGCS1, HMGN3, HMOX1, HNRNPH3, HOXA10, HOXA11, HOXA4, HOXA5, HOXA7,
HOXB2, HOXB3, HOXB4, HOXB5, HOXB6, HOXB7, HOXB8, HOXB9, HOXC11, HOXD4, HOXD8, HRC, HSBP1, HSPB2, HSPB7, HTRA1, HYI, IBTK, ICA1, ID1, ID4, IDH1, IFT140, IFT172, IFT52,
IFT80, IFT81, IGDCC3, IGDCC4, IGF2BP1, IGF2BP2, IGFBP3, IGFBP7, IGFBPL1, IKBKE, IL17RD, IL32, ILK, IMMP2L, IMPACT, INA, INAFM2, INAVA, INHBE, INKA2, INO80C, INPP5A, IP6K3, IQCE, IQCJ-SCHIP1,
IQGAP2, IRAG1, ITGA5, ITGAV, ITPR2, ITPR3, ITSN1, IVNS1ABP, JAK1, JPH3, JUP, KANK2, KATNB1, KATNIP, KCNC3, KCNC4, KCNH1, KCNH2, KCNH8, KCNJ16, KCNJ2, KCNJ4, KCNMA1, KCNN3, KCNQ4,
KCNT2, KHNYN, KIAA0232, KIAA0753, KIAA1191, KIAA1671, KIDINS220, KIF18A, KIF5C, KIFC3, KIRREL1, KLC3, KLF11, KLF13, KLHL5, KREMEN1, KRT18, KRT7, KRTAP2-3, KRTAP3-1, L1CAM, L3MBTL3, LACTB, LAMA4, LARP6,
LATS2, LBX1, LCA5, LCOR, LEMD3, LGALS3, LGALS8, LHX2, LHX6, LIMA1, LIMD2, LIMK2, LIMS2, LMTK3, LMX1B, LONP1, LOXL1, LOXL2, LPIN3, LPP, LRATD2, LRBA, LRIF1, LRRC75B, LRRC8C,
LRRC8D, LRRFIP2, LRRIQ1, LRRK1, LRRN3, LSAMP, LSM14A, LTBP1, LTBP3, LTN1, LYN, LZTS3, MACO1, MACROH2A1, MAFG, MAFK, MALL, MAN1C1, MAP2K1, MAP2K5, MAP3K7CL, MAP4K3, MAP9, MAPK10, MAPRE2,
MARK4, MARS1, MARVELD3, MATCAP2, MB21D2, MBOAT2, MCAM, MCC, MDK, MEAK7, MED28, MEF2D, MEIS2, METAP1, METTL15, MEX3A, MFAP2, MFF, MFHAS1, MICAL2, MIOS, MITF, MLF1, MLLT10, MMADHC,
MMEL1, MMP12, MMP24, MOGAT3, MON2, MORC4, MORN4, MOSPD1, MPP2, MPP3, MRC2, MSANTD3, MSI1, MSI2, MSMO1, MSRB3, MSX2, MTF2, MTMR10, MTSS2, MTUS1, MUSK, MXRA7, MYCL, MYL12A,
MYL12B, MYL9, MYPN, NAMPT, NANOS3, NAPB, NARS1, NAT8, NAV1, NBEA, NCKAP5L, NDRG2, NDST1, NEBL, NEDD4, NELL1, NES, NEXN, NFE2L2, NFE2L3, NFKB2, NFKBIA, NFKBIE, NGF, NHSL3,
NIBAN1, NID1, NINJ2, NIPA1, NLGN4Y, NME7, NMRK2, NMT2, NPHP1, NPHP3, NR2C1, NR2F1, NR2F2, NR4A1, NR6A1, NRIP1, NRP1, NSG1, NSUN7, NT5C2, NT5E, NTF4, NTN4, NUAK1, NUAK2,
NUPR1, NXN, NYNRIN, OBSL1, ODAD1, OFD1, OGDHL, OLFML1, OLFML2A, OPTN, ORAI2, OSBP, OSBPL10, OSBPL7, OSBPL9, OVCH2, P3H2, PABPC1, PALM3, PALMD, PAQR7, PAQR8, PARD3, PARP12, PARP14,
PATL1, PAX2, PBX2, PCCA, PCDHA12, PCDHAC2, PCED1B, PCK2, PCLO, PCNX1, PCOLCE, PDE4C, PDE4DIP, PDGFB, PDHB, PDK2, PDK3, PDLIM3, PDLIM7, PDZD2, PDZD4, PDZD7, PEAK1, PEAR1, PEG10,
PER3, PERP, PFKFB2, PFN2, PGAM2, PGM2L1, PGPEP1, PGRMC1, PHACTR2, PHF12, PHF20, PHF21B, PHGDH, PHLDA3, PHLDB1, PHLDB3, PHTF1, PHYHD1, PICALM, PIGU, PIK3C2A, PIK3C3, PIK3IP1, PIP4K2A, PITPNC1,
PITPNM1, PITRM1, PITX3, PIWIL1, PKN1, PKP4, PLAC8, PLAGL1, PLAU, PLAUR, PLCE1, PLCH1, PLEK2, PLEKHA5, PLEKHA8, PLEKHG2, PLEKHG4, PLEKHG5, PLEKHM3, PLEKHN1, PLIN2, PLPPR3, PLPPR4, PLPPR5, PLS3,
PLXNA2, PLXND1, POC1B, POLL, POPDC1, POU2F1, POU6F2, PPFIBP2, PPIL1, PPIP5K2, PPL, PPM1H, PPM1J, PPM1K, PPME1, PPP1R14A, PPP1R15A, PPP1R18, PPP1R3B, PPP2R1B, PREPL, PRG2, PRICKLE2, PRIM2, PRKAR2B,
PRKCA, PRKCD, PRKCG, PRKCZ, PRKG1, PRKN, PRMT6, PRPS2, PRR29, PRR5, PRTFDC1, PRTG, PRXL2A, PSAT1, PSG11, PSG2, PSG3, PSG4, PSG5, PSG8, PSG9, PSMB9, PSTPIP2, PTGFRN, PTGIR,
PTGIS, PTGR1, PTK2, PTP4A2, PTPN1, PTPN11, PTPN21, PTPN6, PTPRG, PTPRH, PWWP2A, PWWP2B, PXDN, PXK, PYGO1, QPRT, RAB11FIP1, RAB11FIP4, RAB23, RAB31, RAB36, RAB3B, RAB3GAP2, RAB9A, RAD23B,
RALGPS2, RAP1A, RAP1GAP2, RAP1GDS1, RASL10B, RASSF3, RBBP4, RBBP5, RBFOX2, RBM20, RBM4, RBMS2, RBP7, RBPJ, RBPMS, RCAN1, RCBTB1, RELB, REST, RFLNB, RFX3, RFX7, RGS14, RGS3, RGS4,
RGS5, RGS9BP, RHOB, RHOBTB1, RHOBTB3, RHOH, RIC1, RIC8B, RIMBP2, RIMS2, RIMS3, RIN1, RIN2, RIPOR3, RMND5A, RNASET2, RND3, RNF182, RNF216, RNF217, RNF44, RNF7, ROCK1, RPGR, RPL9,
RPRM, RPS6KA1, RPS6KA2, RTL8B, RTN2, RTTN, RUNX1, RXFP2, S100A4, S100A6, S100Z, SAA2, SAMD11, SARM1, SAT2, SATB1, SBK1, SBK2, SBK3, SBNO2, SCGB3A2, SCNN1A, SCRN1, SDC1, SDC2,
SDCBP, SDHAF4, SEC14L1, SEC14L2, SECISBP2, SEL1L3, SELENOV, SEMA3C, SEMA6B, SEPTIN11, SEPTIN8, SERPINB9, SERPINE1, SERPING1, SERTAD2, SERTAD4, SET, SETD4, SETDB2, SFXN3, SGCA, SGK3, SH2B3, SH2D2A, SH3BGRL2,
SH3BP4, SH3D19, SH3PXD2A, SH3RF2, SHANK3, SHB, SHKBP1, SHOX2, SHROOM3, SIK2, SIK3, SIX4, SKAP2, SKIC8, SLC16A13, SLC16A2, SLC16A5, SLC17A9, SLC25A13, SLC25A18, SLC29A4, SLC2A1, SLC38A1, SLC43A1, SLC44A1,
SLC44A4, SLC45A3, SLC48A1, SLC6A17, SLC6A4, SLC6A6, SLC7A14, SLC7A2, SLC7A7, SLC8A1, SLF2, SLFN11, SLFN12, SLITRK5, SMAD3, SMAD6, SMAD9, SMC3, SMIM10, SMURF2, SNAP23, SNCA, SNTA1, SNX31, SNX33,
SOCS3, SOST, SOX8, SP8, SPACA9, SPAM1, SPARC, SPATA17, SPEF2, SPEG, SPINDOC, SPOCD1, SPRY1, SPSB1, SPTBN2, SRR, SRRM3, SSBP3, SSC4D, SSC5D, SSH1, ST3GAL5, STAM, STAP2, STARD3NL,
STIM2, STK17A, STK38L, STMN3, STOM, STRA6, STRADB, STRBP, STRIP2, STRN, STX18, STX3, STYXL2, SUDS3, SULF2, SULT1A1, SUPT7L, SVIL, SWAP70, SWT1, SYBU, SYDE2, SYNC, SYNGR3, SYNJ2,
SYNM, SYNPO, SYTL1, TACR1, TAF4B, TAFA5, TAGLN, TAGLN2, TANC2, TAX1BP1, TBC1D1, TBC1D2, TBC1D22B, TBC1D30, TBKBP1, TBX15, TBX4, TCEAL7, TCEAL9, TCF24, TCF7L1, TDO2, TDRP, TEAD1, TEAD3,
TFDP2, TFPI2, TGFB1, TGFBR3, THY1, TIFAB, TIGD2, TIMP2, TINAGL1, TLE1, TLE4, TLL1, TLN2, TM6SF2, TMC6, TMCC3, TMEM108, TMEM120B, TMEM130, TMEM135, TMEM150B, TMEM178A, TMEM200B, TMEM205, TMEM225B,
TMEM231, TMEM237, TMEM243, TMEM26, TMEM9, TNFAIP2, TNFAIP3, TNFAIP8, TNIP1, TNK2, TNNI3, TNNT1, TNRC6B, TOM1L2, TOR4A, TP53BP2, TP53I11, TP53INP2, TPCN1, TPD52L1, TPM1, TPM4, TPMT, TRABD2A, TRAF3,
TRAF3IP2, TRAK2, TRAPPC6B, TRERF1, TRIM55, TRIM56, TRIM71, TRIP10, TRNP1, TRPS1, TRPV2, TSC22D2, TSEN15, TSPAN18, TTC28, TTC39A, TTC7A, TTC7B, TTLL6, TUBE1, TUT4, TWIST2, TXNDC16, TXNRD1, UACA,
UBE4B, UBXN10, UCHL1, UGCG, UGP2, UNC119B, UNC13A, UNC5B, UPK3B, UPP1, USP12, USP30, USP34, USP49, UVRAG, VANGL2, VAPB, VASN, VAT1, VCAN, VCL, VPS33A, VPS54, VSIG2, VSTM2L,
WASF1, WASHC2C, WBP2, WDFY1, WDFY3, WDPCP, WDR11, WDR26, WDR41, WEE1, WHRN, WLS, WNK1, WNT2B, WWC1, XPOT, YARS1, YBX2, YOD1, ZBED3, ZBTB43, ZBTB46, ZCCHC14, ZDBF2, ZDHHC2,
ZFAND3, ZFP36L2, ZFR2, ZFYVE26, ZHX1, ZHX3, ZIC2, ZIC5, ZNF106, ZNF114, ZNF133, ZNF185, ZNF280B, ZNF326, ZNF367, ZNF385A, ZNF451, ZNF462, ZNF467, ZNF503, ZNF521, ZNF525, ZNF532, ZNF579, ZNF672,
ZNF703, ZNF706, ZNF714, ZNF783, ZSWIM4, ZSWIM5, ZSWIM9

Down-regulated or lower (1311):
CASP9, NCOA4, SMARCB1, TCIRG1, OXCT1, PPP1R8, GINM1, CREB3L2, HACD2, RRAGA, CYP26B1, TM9SF2, SORL1, TMEM132A, ANGPTL4, GYG1, FNDC7, PXMP2, TMED4, BBLN, LHFPL3, P3H3, PYGB, RPL22L1, CYP4V2,
MATN2, PTPRQ, DNAJC6, SPOP, RACGAP1, MYCBP2, DDX60, CEBPD, CACHD1, STAT3, ASRGL1, FKBP9, LRP6, IRS1, SERTAD1, ENTPD6, CCT6A, HEATR3, ARF6, RGCC, ABHD14B, RIOX1, CHST7, ZC3H7A, SLC25A20,
SREBF1, COX20, NCAPG2, TMEM123, TTYH2, MRPL21, BMP6, SRI, PPIC, C1R, TMEM216, ESD, TIMP3, SMIM44, SESTD1, GLDC, DCBLD1, BTBD1, CRTAP, FAXC, SCN4B, GOLM2, PLOD1, SLC2A11, TMX3,
GATD3, SSH3, PGAM5, IRF9, ZNF76, CHIC2, MGAT5, KAZALD1, PCYOX1L, ZFY, ATP10D, ARSD, SEMA5A, FGF13, HSPA1A, SEL1L, COX6C, ZNF772, ALCAM, ADCY8, ARFGEF3, P3H4, NRG1, MRPS18B, TRIB1,
SIAE, ENDOD1, KLF6, MMP15, FAM181B, FAM111A, REXO2, FAM20B, ITPRIPL1, EEF1A2, CNPPD1, NDUFB9, ADCY7, ZNF501, NUDT11, STK4, APBA2, POU6F1, TMED1, PRKAG1, ITM2B, AIFM2, NOMO1, XIRP2, PPIB,
CENPV, SMAD1, SOCS2, MANSC1, RDH10, ATP5PO, DENND4A, ZNF664, ATRAID, NTN1, KCNG1, PIGN, TXNDC15, ADCK2, HSD3B7, ITGB5, TXNIP, APRT, PCSK6, PDE4D, SLC38A10, EDEM3, GPC5, PALLD, MRI1,
SRD5A3, MCL1, SPAAR, GPSM2, GSN, H2BC4, ENTREP1, SEMA3F, PGAP4, ACADSB, OGFOD3, ENO2, FOXC1, ELOVL1, SH3PXD2B, KAZN, TEK, POLR1G, GALNT2, POU3F3, RAB17, LDOC1, PTPRA, MCM8, MFSD1,
CD151, MAGI2, RNF215, GLS2, NABP2, TTLL12, ZNF850, CTIF, FAABTP, TARBP1, SNCAIP, ATP5F1B, MPPE1, SHTN1, NDN, CD47, PIGW, SLC6A8, PPARGC1B, CCDC125, ELOVL5, POFUT2, LMAN2L, SLPI, PHEX,
RBM3, THEM6, TRIM69, ZNF287, SLC39A14, IL13RA1, COL9A3, PSMD7, LURAP1L, MFSD6, STEAP3, FGD4, ANKRD13B, ZNF561, KANK1, MRFAP1L1, NOP16, RHBDF2, ZFP64, ATL3, NDFIP2, QPCTL, PDIA3, EPDR1, CYB561,
GNPTAB, CBR1, DLK2, UQCRFS1, SUMF1, HEXA, MAGED2, ANK3, ZNF671, SYNGR2, HYLS1, KIF15, RAP2B, SEC61A1, H2AC6, WWP2, SLITRK6, IFIT1, NEMP2, PON2, CAMKK2, HNMT, PLOD2, WNT5B, SPRED1,
GNS, UFC1, CYB5A, MAN1B1, ROM1, LRRC45, SRPRB, LYST, SIPA1L1, WDR47, F8, NEO1, PNKD, APOBEC3C, COQ9, SIM1, PDXK, C1QL3, HIBCH, THNSL1, DOLPP1, TAC4, CMTM7, MLIP, NIBAN2,
CPT1A, LRP10, CTSO, MAGEH1, NDC80, CGAS, GOLGA1, ADD2, ALDH8A1, ZNF512, AP1S3, C12orf57, KMT5A, SLC2A12, ANKH, PROS1, CYP11A1, DDIAS, IAH1, NME3, MT1X, MFAP3L, ICOSLG, ZNF22, ZNF790,
TM9SF1, MMP10, IER2, SELENOS, TMX2, MESD, ITPR1, GCAT, METAP1D, WWTR1, FKRP, MRPS31, PSPH, OSTF1, MAGT1, SLC27A4, RIMKLB, ATP6AP2, TRAF4, SHISA9, NR2E1, ASAH1, ZNF367, ATP1B3, NUDT22,
S1PR3, PRAME, ORAI1, NCR3LG1, ANOS1, SLC5A3, SORBS2, FZD7, TMEM240, FIP1L1, NAB1, NCSTN, ULK3, BTNL2, BMP5, TMEM59L, CALU, PIAS1, TSPO, FAM114A1, LRIG1, ACCS, LCLAT1, STT3B, FGF1,
NPRL2, POFUT1, COL9A2, SERAC1, LNX1, STK39, REEP2, SAMM50, PRPF38B, GRSF1, MMP14, TGFBR2, CALD1, NFIA, TRIM25, SPPL2A, TMEM98, EBF3, TNFRSF1A, PDE12, SSR3, MRPL24, DPH5, ZNF486, ALG5,
FBXO5, DDB2, NXPH3, TMEM150C, TOR1AIP1, SCARB2, PIGU, NOL11, ZBTB18, RABEPK, ICAM5, EGR1, FAM216A, SLC2A13, OSTC, CST3, RIMS1, COL27A1, ZNF528, OCIAD1, COQ3, SMARCA1, PDLIM5, SERPINH1, FXN,
RUSC2, LMAN2, PRRG1, IL6ST, ADAM10, PMP22, SARAF, SZRD1, S100B, NT5C, SCAMP3, LAPTM4A, PXDC1, CLN5, C8orf82, SLC38A1, SLC25A45, DHRS7, DSG2, FKBP10, CYB561D2, BTN3A1, PIGT, DCAF6, ZMYND19,
GRAMD4, CTSA, ACAA1, TMEM109, PRAC2, SCML1, AS3MT, TLCD2, FOS, CDO1, SLC39A6, ATP5ME, CD276, DNM1L, GSC, NCLN, IFI30, TINAG, P4HA1, RCN1, CHID1, NDUFB10, GOLIM4, DNASE2, S100A1,
SRD5A1, PMPCB, TMEM259, RB1, LACC1, P4HB, SEC61G, DNTTIP2, TXNDC12, DNPH1, NOMO2, USP18, ITGA10, NEURL1B, TOM1L1, MOGAT2, PRRX1, MRPS23, KLHL42, PRUNE2, C21orf58, MYH14, TMEM9B, FKBP14, SLC45A1,
JAGN1, TPD52, ARHGAP32, BRF1, SMC4, ZNF253, HYOU1, GPC6, IFIT5, TCTN3, NACC2, RNF207, NUCB2, RPN1, ERBB2, PDCL3, ADPGK, ATP5MK, ADGRA3, CPVL, TMEM165, MLEC, NPPC, ADAM17, TSPAN4,
PHF20L1, PGAP3, TM4SF1, MTRR, PSME1, MANEAL, UXS1, NPTN, ERLIN1, PCDHB14, CLU, ECHDC1, LMF2, B3GALNT1, PFKFB3, COG6, PTEN, LGMN, TMEM214, SLC35B1, FAM20C, ADAMTS3, RAD18, SGK1, TMEM248,
PVR, MYBL1, RASGRP1, SCARF2, PDCD2, LRFN4, LAMC3, LMCD1, ST3GAL4, ABLIM1, PPP1R14B, NME5, TLCD4, TP53I13, PM20D2, LMAN1, CGREF1, ARPC4-TTLL3, IRX3, MID1IP1, BACH2, ASPH, POGLUT3, RBFA, RRAGC,
CHST8, NKRF, FUT8, AMDHD2, SEMA3G, HSPA8, CP, NTHL1, GPC1, UTRN, NFASC, RAPGEF2, FOXA1, SHOX, TRAK1, HGSNAT, FNDC10, TBC1D8B, SIL1, SIM2, VOPP1, MED4, MRPL15, LBHD1, DHCR24,
EFNB1, SIRPA, CYTH3, REEP1, ATP9A, HSPA5, PSMD5, PLK2, GYG2, CPA1, MBNL1, SLC52A2, TBPL1, HOGA1, ROGDI, GANAB, HLA-B, PDIA6, SYTL2, HMGB1, CALR, ADAM15, MRPS9, SLC16A1, STK17B,
CNRIP1, TRUB1, CHRD, NWD1, TMEM80, STAT1, PLEKHH2, SLC25A19, TIMM17A, NDC1, SLC47A1, LYSMD2, SNAPC5, EPS8, SPTSSA, DNAJC3, NPEPL1, PIMREG, SLC1A3, EXT2, HADHB, LARP7, ENPP1, ANO6, FN3K,
FTCDNL1, OCIAD2, SLC2A6, HSD17B11, KLHL7, KIF21A, LAMP1, RAB42, DPAGT1, TJP2, NR3C1, MMP17, ACSL3, PDE6A, NAA38, TTC13, CTSD, ARLN, LRFN5, NXPH2, BPNT2, MBTPS2, SUN1, DUT, GNAI1,
AKR1A1, NLRX1, TXNDC5, DOCK9, GLMP, PDGFC, B4GAT1, TSLIG3B, MC1R, RPN2, CHD7, ZBTB10, MTCL1, LMBR1, FADS2, SEC22A, ICAM1, TAPBP, TMED9, CD320, PDIA4, RTN3, SUN2, PGAP6, CAV1,
DKK2, NLGN4X, TMEM181, NGFR, ZNF418, NDUFA1, FAM184A, EDN1, MRPL1, ABHD15, FRMD6, PTRH2, LTBP3, GALNT11, PPIL3, ZNF239, GLT8D1, CYBRD1, SPATS2L, ARL14EP, NUMB, AFAP1L2, LGALS1, VGLL3, ANTXR1,
FZD8, TM4SF18, EPB41L4B, TACC1, LIF, GAMT, PIGO, CIP2A, C1S, SLC16A14, CHST15, MRPS17, COA7, COL4A5, PTPRD, SLC39A10, PSMG4, ANK1, TMEM170B, B3GLCT, PLBD1, DTD1, GLIPR1, BRI3BP, CNTNAP2,
EHD2, TSPAN17, S100A10, SOAT1, KLF9, DNLZ, TGFBR1, CERS1, PLSCR1, PPP2R3A, HLCS, IGFBP2, FNDC3B, POP5, VDAC3, CDC25B, HAPLN3, SCARA3, KDELR2, UBE2E2, COL26A1, MEST, OLFML2B, PPA1, SPATA18,
CLCC1, NEDD4L, ERICH5, UQCC1, GPR27, ZMPSTE24, LAMP2, AOPEP, GRB10, PBX1, CTSL, ATP5F1D, FAM111B, YBX3, CYB5B, NRSN2, B4GALT2, SLC35B2, PLD5, B4GALT5, CEPT1, ZC4H2, SEMA4C, TLCD1, PECR,
BUB3, COLGALT1, NREP, LIFR, HSP90B1, KIF11, SGCB, EPB41L2, CANX, H6PD, RNF149, FRMD8, GOLM1, CLMP, C5orf63, SEC11A, ATF7, STT3A, BIRC5, NPRL3, C1GALT1C1, ADAM23, LTV1, TCEAL6, PLXNB2,
KRR1, SLBP, DHRS3, ETV4, PDGFRL, CNPY4, ROBO1, B2M, SRGAP2, PRRT3, WASF2, SATB2, GLCE, TPK1, IGFBP6, PNMA2, DLC1, RAB33B, LDLRAD3, LPCAT1, H1-2, MMP11, COX7B, CDKN2C, SLC26A2,
RER1, MRPL41, GMDS, TUBB2B, EFR3B, CD46, TCF7L2, C5orf15, LSR, TUFM, TMX4, MTARC1, YIF1A, ADAM9, LEPROTL1, FKBP1A, SPIN3, SLC35E3, COPG2, PTGR3, TMEM50B, VXN, FOXO1, TMEM43, VWA1,
PHLPP1, CRELD2, IFNGR1, STX10, NIPAL2, B4GALNT1, COL5A2, ERGIC1, TM2D3, TM7SF2, ELOVL2, TSLIG3A, NOTCH3, SEPTIN3, PCDHB2, ETV1, CD59, SLCO4A1, COMMD1, IVD, PCMT1, FOXP1, BCAT1, CPA4, EMB,
MINPP1, COQ8B, TRMT10C, OSMR, GRIA2, DGCR2, BTBD6, SLC30A1, ZC3H12C, CYB561A3, MRPL36, GLRB, PTPN3, LDHA, TP53I3, MARCKS, POLE3, CCL2, PDIA5, NFIX, B4GALT6, AKAP7, PNMA8A, SERINC3, BHLHE40,
MMACHC, POLR1E, MAPT, TXNDC11, TLE2, RNF208, HMGN2, EPHA5, OTOGL, IFI6, KIAA2013, SLC19A1, ZNF415, TMEM129, TMED3, TRIB2, PPFIBP1, CHCHD10, CPA5, TRIM59, KHDC1, URB2, POGLUT1, EAPP, FANCC,
PDCD4, THNSL2, SURF4, MICA, CD81, COCH, HCCS, CCL20, FAM234A, KIF23, VANGL1, RCCD1, ISG15, WDR43, LCMT2, KIAA0408, C1orf115, TCFL5, NFATC2, CLIP3, DDR1, NDFIP1, LETM2, PLA2G15, EFNA1,
PDE3B, CHRM3, RPL7L1, TNFRSF10B, EML4, H1-0, UQCRC2, SASH1, XKR8, MIS18BP1, SLC39A7, COX6B1, CDK2AP1, VEGFB, SLC61A1, TMEM18, SLC35A2, TMED10, TRMT112, TMEM87A, CNIH1, CENPB, NIPSNAP1, SCGB1D1, MYDGF,
EMC1, ADGRB2, HCRTR1, TMED2, PHLDA1, MTRFR, BBX, CDKN2A, GAA, PPT1, PRDX4, ARHGAP31, CIROZ, TPM3, RSU1, PANX1, SMIM3, RARG, GPR107, ATF6, IFITM2, MBTPS1, ZNF551, PLSCR3, SUSD5,
SCO1, LRP12, DCC, ENPP4, SH3BGRL3, KIF22, ZNF43, IFI44, FLOT2, MT2A, SSR2, BAHCC1, MFGE8, RAB11A, MIF4GD, SCFD2, NNT, DDX6, EFNA2, SLC35F6, CCDC47, HGH1, UGGT2, HYCC1, TOMM34,
GXYLT1, LRPAP1, B4GALT7, RETREG1, CYP2U1, ZNF395, METAP2, KLRC4-KLRK1, ATRNL1, SHC1, PSME2, IRF2BPL, IL6, SPATA31H1, ENOX1, STXBP3, ADTRP, CCNE1, SHCBP1, SNAI2, PYGL, CHI3L2, CEACAM1, HOMER3, TRIAP1,
SLC17A5, PGAP1, MEDAG, SLC27A1, PBK, PCDHGA3, CHN1, ITGA6, PODXL2, EMP3, FITM2, THEM4, CKAP4, MBOAT7, ARL6IP1, TOR3A, THOC7, NOP56, DDTL, TMEM38A, KLHDC10, TPRA1, ACSL1, TRIM2, PIK3R3,
MYC, NDRG4, FDXR, MTARC2, MUSK, CARMIL1, GABRD, TSKU, JAG2, BBS10, VIM, RCC1, CLPTM1, SDF4, LOXL3, SNPH, PI15, ERLEC1, DKK3, ADCY9, TIAM1, RIMKLA, DCLK2, ZFP69, HYAL2,
PLCB4, BRK1, PRKCSH, NECTIN1, PPP2R2C, CPOX, SLC9B2, CNPY2, NOP58, HAS3, TOR1B, TIPARP, HMGCR, TRMT9B, NFIB, DPP7, ATP11C, CMTM3, TBC1D4, NEU3, B4GALNT4, GPR173, ZNF320, PAPSS1, HMGCLL1,
PRCP, TOMM22, EPHB2, TYRP1, ATP6AP1, ADSS2, EIF2B2, PBDC1, SAR1B, SPRY2, OLFM1, MPPED2, GAS6, SMIM7, LHFPL6, LRRTM3, SYT12, GAS2L1, SLC39A9, GNL3, ZNF608, ELOVL6, KNL1, CD99, DSTN,
TM4SF4, LRRFIP1, MKRN3, SLC25A4, BCAT2, ATP7A, GBA1, DCBLD2, SAMD5, FASN, MAP3K7, EHBP1L1, TCTA, ZNF90, ITFG1, SLC5A1, MRPS26, OS9, QSOX1, SEMA3A, RTL5, MOK, FOXN3, EXTL2, QNG1,
PTGER4, TFRC, ZNF836, TMEM62, TMPO, TNFRSF10A, MPDU1, NIN, STAT6, TICAM1, HHAT, CDC50A, MANF, B3GAT3, HSPE1, UBASH3B, NUP35, SLC35A5, MOXD1, CEBPZOS, MOGS, ARHGEF4, MEA1, DDX5, CHMP2B,
TRMT2A, PRNP, PXYLP1, CDK6, QSOX2, SLC30A4, TP53AIP1, CTNNA3, PDCD6, PPARA, SYNCRIP, PLOD3, TGOLN2, MKNK2, PJA1, PARP3, ARHGAP26, DDOST, PLPP7, SORT1, LPAR1, GAL3ST3, CLPX, APMAP, CAMK1,
CCDC8, KDELR3, SLC50A1, FGFR1, CES2, PPID, SERPINA5, GALNT15, ITGB3, TOMM7, SOX4, OAF, AKR1C1, PLXNB3, SLC71A2, VKORC1L1, NCAPG, TSPAN1, CD99L2, FNDC1, PRAC1, CLMN, SEMA3E, ZNF747, SLC25A25,
CTSB, ARRDC1, UBE2D4, CD2BP2, CALM1, TM2D1, DBNDD2, ZNF32, CEND1, SLC43A2, CHST10, TMX1, NME1, GTF2H5, CEP41, PATZ1, SMPD1, ITPKC, ALDH1A3, MRGBP, TUSC3, TCEAL1, RPL26L1, SLC25A15, ABCA3,
ZBTB38, ABHD6, NAGLU, VKORC1, UGGT1, NOMO3, ITGB1BP1, TMEM138, NFYA, IKBIP, SETD7, SEMA3D, TMEM54, XYLT2, GRK2, B3GNT2, SCRG1, C1QBP, GSTK1, BAG1, NUP42, BFSP1, LPGAT1, NUMBL, MAP3K20,
BMERB1, ETFB, HIPK2, ATP6V0E2, ALDH5A1, ATP8B1, ATP5PB, CABYR, CBX6, PPM1L, SPRY4

Gene list: GSE102467 1 V 0 PAZOPANIB HUMAN
Study: GSE102467
